Gene list: BE-79-PQ70_10uM
Species: Homo sapiens
Database: Harmonizome dataset NIBR DRUG-seq U2OS MoA Box Gene Expression Profiles
Description: Dose=10uM, 1-[3-Amino-6-(3,4,5-Trimethoxyphenyl)pyrazin-2-Yl]piperidine-4-Carboxylic Acid, NEK2 gene inhibitor targeting NEK2 (Novartis, 46926535)
Link: https://pubchem.ncbi.nlm.nih.gov/compound/46926535
Set type: drug perturbation
Association: gene-drug perturbation associations by differential expression of gene following drug perturbation
Measurement: gene expression by RNA-seq

Increased expression (2):
PPDPF, PGP
